Set: CPD002 PC3 24H-nifuroxazide-10.0
Species: Homo sapiens
Database: Enrichr library LINCS L1000 Chem Pert
Set type: genes differentially expressed after treatment with a drug or compound
Resource: https://clue.io/

Up-regulated or higher (96):
AAK1, AASS, ABI2, ACOX3, ADH5, ALDH18A1, ALDH3A2, AMHR2, AP1S1, ASRGL1, ATG9A, ATP6V0A2, BAP1, C2CD5, CALHM2, CAPZA2, CASQ1, CAV2, CBLL1, CCNC, CD40, CDC14A, CDH3, CDHR1, CDK2AP1,
CEP76, CHML, CHUK, CPD, CYP2W1, DBH, DDX28, DNTTIP2, DR1, DRD2, DYNC2LI1, EDA, EIF4B, EPHB2, EPS8L2, ERLIN1, ESR1, EXT1, FBXO9, FLJ42627, FRMPD1, GRK6, HDGFL3, HSPA1L, HSPG2,
IFT122, ITCH, JUN, KCNQ2, KNG1, LONP2, MLEC, NARS1, NCK1, NEU2, NKAPD1, NPEPL1, NPHP4, NR3C2, NUDT7, PAX4, PDGFRA, PHKA1, PLCE1, PPCDC, PPFIBP1, PRPF4, PRPH, PTK2B, PTMA,
PTN, PWP1, REEP4, RPA1, RPAP1, SEC63, SLC27A3, SNCA, SYNRG, TALDO1, TANC2, TANK, TCP11L1, UBQLN2, UGT8, UNC93B1, USP15, VHL, WASHC3, WSB1, XK

Down-regulated or lower (90):
FN1, QTGAL, PUM2, FAM149B1, CEP135, ATF7IP, B4GALT4, KIRREL1, EIF5A, DLG3, ATRX, NPC1, ANXA2P1, DHRS2, CDC42, GP2, IMPDH1, GATA3, HFE, FKBP1A, CCL18, NABP2, DHX34, AGPAT4, TBC1D16,
ABHD5, KIF18B, HADHA, COL8A1, DIPK2B, PRKACA, DNAH17, PSMC6, CD84, CCDC85B, CTRB2, ETHE1, ATF1, IL12A, ACSBG1, HNRNPH3, GOLGA1, PRB1, DNAJC4, CACNB1, CDC14B, CALU, CETN3, ANKRD36BP2, ANXA2P2,
DYNLL1, DRAM1, CPOX, PPP2R5D, IFNA2, NPRL3, ARHGAP33, DLEC1, ESR1, ZSCAN18, CLDN7, FHL1, AKR1C1, METTL16, GLUL, AKTIP, SEC61A2, ARID1A, DGCR5, ZSCAN2, GHRHR, ADK, DMP1, CRB1, STAT5B,
CSPG4, CLN5, NOL3, ITM2B, DKC1, CPNE6, DDX19A, AOX1, SNTB2, RASGRF1, AHCYL2, ARL2BP, AQP1, RFC2, CDK16
